Organism: Homo sapiens
Source: Enrichr library L1000 Kinase and GPCR Perturbations
Set type: genes differentially expressed after knockdown, knockout, mutation or overexpression of the named gene
Resource: https://clue.io/

Up-regulated or higher (300):
WDTC1, GPR157, NSUN5, MPST, CAPRIN1, MAPK4, RBP3, BPY2, TRPM1, GIPR, MORC1, LRP6, LOC399491, DNPEP, GRTP1, FAM182B, CEACAM5, PIK3R2, GLP2R, GON4L, LOC100130741, CEP104, GREM2, LRP4, TRPM8,
MEP1B, ALOX12B, BOK, GLP1R, ACSBG1, MRPS14, SPAG7, DHX32, DAPK2, SETD6, CP, TRPM3, PYCR3, PCCB, BCAM, DGKD, POLRMT, CACTIN, KDM4D, NDUFS3, HSPA12A, WDR25, GTPBP10, GLRA3, GBX1,
GCHFR, KLF12, ATP5F1C, RPS27, TXN, UBE4A, SPIDR, PCDHGA11, RXRB, HS6ST1, ZSCAN2, PCDHB17P, RPL37, GSTM4, LOC647070, CRIP2, DVL2, ABCB11, TIMM50, RRP12, CDH9, SLC30A10, ADIPOR2, BCL2L14, LAMA5,
ZNF197, COX10, TBX4, RGL2, LOC155060, UTP14A, SEPTIN2, LYL1, LSS, HNRNPA3P1, FBXW12, GUCY2C, FJX1, ZNF343, FAM174C, HCRTR1, TSC22D4, AHCYL2, HIRIP3, ANKEF1, THAP12, C2orf68, KIF24, MYCT1, GJB3,
LDLR, TTLL5, RUNX1, ME1, PIGO, JAK3, GREB1L, SNTG2, ADGB, OR2J2, HCG9, KLHL18, NCLN, PDHA1, SIL1, PRX, CARD8, KCNJ9, BTBD7, ZNF500, DLAT, LOC100505960, GPRASP1, GNAT1, RORB,
ATP2A3, BCL2L2, RPS17, PTBP1, PIN4, TRAIP, HS3ST1, TCHH, LINC00597, HMG20B, OPRM1, PIAS3, RPL10, DUSP22, VOPP1, IL36A, CRYBA2, PIK3C2B, HOXB3, H3C11, SDHA, TREH, PPP1R10, TMEM40, CROCCP2,
SNRNP25, FASLG, HIF3A, PRELP, SLC25A13, MST1R, OR7A17, CCDC7, GFUS, RPL3, SCG2, XAB2, PON1, CYSLTR1, MAPK8IP3, RPL21, NRIP2, ATOH1, ALDH1L1, CTNNA1, PUM3, ZNF224, ALOXE3, CAVIN2, AKIRIN2-AS1,
NUP155, PSMB10, RUNX1T1, DUX4L8, METTL25B, MSN, IGF2-AS, SLIT3, ADRB2, H4C7, ARL4D, ASPN, GAN, SLC67A2, FOXE1, USP49, TAF1D, GNGT1, DRAM1, GGA1, URB1, GDF2, PCNX2, PSME1, TOP3B,
FCGR1A, SLC27A3, MSANTD2, ST8SIA3, RNF5, CFAP74, PTDSS2, SLC22A13, OR1F1, BMP2, HROB, FGF3, ITIH3, ZNF335, ATP5MC2, P2RX3, DHRS7, ADGRL1, ZNF675, PCDHGA3, CD58, WWP1, EXOC2, GRK1, RALBP1,
NTRK3, PRR4, PURG, RELA, DKFZP434C153, SMAD6, KIAA0319L, MAP3K6, CFAP410, IL17RC, FCGR1BP, F10, CNOT6, ZNF767P, TULP4, BIN2, H2BC17, JAG2, IRS4, NEU2, NBR2, BET1, KANK3, TEF, HAUS2,
CALD1, KCNQ4, APPBP2, GIMAP5, KIAA0040, FSD1, SMG5, HLA-E, COL3A1, MAP3K19, PSORS1C2, TMEM74B, ULBP2, PDE12, MARK1, PML, NDFIP1, PRKG2, CXCL5, PVT1, LINC01565, ZFP36L1, EVI5, PLA2G2E, HUWE1,
SPTBN4, FGF21, MOSPD3, WWP2, RIOK2, DBP, FMO6P, GZMK, GET3, EML1, ADAM5, KRT5, AIF1, TNS4, NSUN5P2, LAD1, ZBED5, NHERF2, TAF4, MXD4, WDR55, SLC6A2, PEX10, HS3ST3B1, SNRPD3

Down-regulated or lower (300):
AP3D1, HIKESHI, RBL2, VLDLR, RPN1, KIAA1654, PPP2R1A, SAE1, ANKMY1, ATP5PB, MRPS18C, LOXL3, ZNF318, SIK3, DOLK, FASTK, MPRIP, MPP2, TH, PEX19, CACNA2D3, DST, SLC6A6, ANK1, PRPF18,
SGK2, TPP1, TEAD4, NME3, IMPG2, POGLUT1, TNFRSF11A, NUS1P3, CLCN5, ZKSCAN3, GPR173, CTNNAL1, IER3IP1, FAM20B, CSTF2T, CUL4B, PSMB7, ANXA2P2, COPA, DRD4, ZC4H2, TOP1, AGPAT3, PCDHB1, TFDP2,
TSPAN3, OS9, PSG2, FAM106A, IFI30, DAB2, ADAM22, SEC14L5, RPS7, PPP1R11, SLC35F6, AUNIP, ANGPT4, BFSP2, NUP214, ZC3H3, OXR1, HCFC1R1, PBX2, NCKIPSD, NTNG1, LOC729799, CDC25C, OR5I1, TMEM51,
GPM6B, GPR50, GDF11, BMP5, NPY2R, KPNA5, ZDHHC17, FOXN2, CSE1L, DMD, ARCN1, PDE6D, GRIN2C, LMO4, VPS33B, SRRM1, RNF10, PPM1G, HIF1A, EOLA1, RHEB, DNAJC3, MKS1, DENND4C, BIRC5,
VN1R1, WARS1, PP14571, TBC1D19, PARM1, STEAP3, MANF, CNR1, ADAM20, CRH, SPP1, ATG14, NEURL1, H2BC15, ATP6V0B, CACNA1S, SPEF1, PKN2, SPTB, ARID4B, POLR2G, CCNT1, FAM153A, POPDC3, FUBP3,
CAV3, NFYC, DCTN5, ZNF268, GNL3L, ACACA, ST13, MTMR1, AGRN, SH2D3C, PLPP3, CUBN, NNMT, ASMT, RBMS2, CCDC69, MYH7B, RNMT, RECK, GALR3, PPCS, UIMC1, LMNB1, LAMC1, DNMT1,
IRGQ, ADAMTS13, BDKRB1, MEAK7, LRRC37BP1, CD3D, TADA3, PLEK2, BPTF, ADAM8, EPM2A, ADAM12, BCO1, HYDIN, CYP20A1, HCFC1, SLC5A4, PAM, ZC3H11A, SULT1E1, PBX1, TCP10L3, PABPN1, RCC1, CILK1,
VSIG10, PPARG, PPM1A, EIF5A2, KPNA6, MAP3K12, PRPF4, SPACA1, PPP1R13L, SLC5A7, SSX5, KANSL2, CDC73, DLC1, ZBTB7A, PPP4R3B, CLN6, MTA1, POLDIP2, F2RL3, RUNDC3A, OSM, MELK, PSG3, G6PC2,
CRKL, PFDN6, GDI2, PPP3R1, FAM120C, MAFK, SKAP1, CAV1, PPP6C, SHROOM2, CSF1R, SPAG1, KIAA0930, EIF2S2, SF3B1, SLBP, IREB2, KCNE5, NT5E, FBXO38, SPAG9, IGSF3, RPP30, COX17, SUN1,
BCAT1, SP140L, PPP1R3C, MICU1, SMYD2, GINS3, NID2, SELENOF, KCNJ14, SHMT2, BCLAF1, TMEM127, MCM3AP, SCLY, MYBPC1, NUP107, RHO, CDX1, TRAF1, PTPN9, CEP63, MAD2L1, OTOR, MTCH2, ZCCHC10,
SEMA4F, SRPRB, LRRFIP2, GAPVD1, ADARB1, CCDC28B, CD68, AGA, NFX1, ZP2, TMLHE, SLC25A32, SLC38A1, SVEP1, SLC4A7, EPB41L2, STX18, AMH, C1orf50, SIRAL2, PDE8A, OVGP1, JRKL, ACAD10, PPP2R3A,
PLGRKT, FLT3LG, APOC3, CHRNA6, STAG1, PCYT2, PLD1, CS, TAAR5, PAX3, ART1, RASGRP3, BCAP29, JMJD1C, AP2M1, PITPNC1, HRC, RAB35, ZFP37, HAUS6, SPTBN1, YBX1, ELP3, DNAI4, CCDC15

Set: RPS6KB2 knockdown 96h HCC515
